LJP006 SKBR3 3H-QL-X-138-0.37
Homo sapiens, Enrichr library LINCS L1000 Chem Pert

Set type: genes differentially expressed after treatment with a drug or compound
Resource: https://clue.io/

Up-regulated or higher (36):
- PKP2 (plakophilin 2)
- AGR2 (anterior gradient 2, protein disulphide isomerase family member)
- CDKN1B (cyclin dependent kinase inhibitor 1B)
- RHOBTB3 (Rho related BTB domain containing 3)
- VAV3 (vav guanine nucleotide exchange factor 3)
- APOBEC3B (apolipoprotein B mRNA editing enzyme catalytic subunit 3B)
- C1orf115 (chromosome 1 open reading frame 115)
- MYO5C (myosin VC)
- HMGB2 (high mobility group box 2)
- EAPP (E2F associated phosphoprotein)
- BMP4 (bone morphogenetic protein 4)
- SYT1 (synaptotagmin 1)
- MTUS1 (microtubule associated scaffold protein 1)
- RBM47 (RNA binding motif protein 47)
- PDGFC (platelet derived growth factor C)
- IRS2 (insulin receptor substrate 2)
- SERINC5 (serine incorporator 5)
- GARRE1 (granule associated Rac and RHOG effector 1)
- GALNT7 (polypeptide N-acetylgalactosaminyltransferase 7)
- CST7 (cystatin F)
- CPVL (carboxypeptidase vitellogenic like)
- CD9 (CD9 molecule)
- RORA (RAR related orphan receptor A)
- CCNG2 (cyclin G2)
- IGLL1 (immunoglobulin lambda like polypeptide 1)
- TPD52L1 (TPD52 like 1)
- TRBC1 (T cell receptor beta constant 1)
- ITM2A (integral membrane protein 2A)
- WT1 (WT1 transcription factor)
- MAL (mal, T cell differentiation protein (MAL blood group))
- APOD (apolipoprotein D)
- SCGB2A2 (secretoglobin family 2A member 2)
- HLA-DPA1 (major histocompatibility complex, class II, DP alpha 1)
- C3 (complement C3)
- KRT18 (keratin 18)
- HLA-DPB1 (major histocompatibility complex, class II, DP beta 1)

Down-regulated or lower (25):
- ADGRL2 (adhesion G protein-coupled receptor L2)
- AHNAK2 (AHNAK nucleoprotein 2)
- ARMCX2 (armadillo repeat containing X-linked 2)
- CCND1 (cyclin D1)
- CYP51A1 (cytochrome P450 family 51 subfamily A member 1)
- DKK3 (dickkopf Wnt signaling pathway inhibitor 3)
- EPHA3 (EPH receptor A3)
- FBN2 (fibrillin 2)
- FOLR1 (folate receptor alpha)
- GNAS (GNAS complex locus)
- HSPH1 (heat shock protein family H (Hsp110) member 1)
- IGHM (immunoglobulin heavy constant mu)
- IL13RA2 (interleukin 13 receptor subunit alpha 2)
- KRT5 (keratin 5)
- KRT6B (keratin 6B)
- LAGE3 (L antigen family member 3)
- MBOAT7 (membrane bound acylglycerophosphatidylinositol O-acyltransferase MBOAT7)
- MOXD1 (monooxygenase DBH like 1)
- MYH10 (myosin heavy chain 10)
- NETO2 (neuropilin and tolloid like 2)
- PCDH9 (protocadherin 9)
- S100A2 (S100 calcium binding protein A2)
- SCD (stearoyl-CoA desaturase)
- SFTPB (surfactant protein B)
- ZMIZ1 (zinc finger MIZ-type containing 1)
